Organism: Homo sapiens
Source: CM4AI KOLF21J CRISPRi Gene Perturbation Atlas, Harmonizome

Up-regulated genes (770):
AADACL3, AATF, ABCB6, ABHD12B, ABHD14A, ACADS, ACMSD, ACOT2, ACRV1, ACSBG1, ACTN2, ADAM17, ADAM29, ADAMTS14, ADAMTS17, ADAMTS20, ADGRA3, ADGRE2, ADGRE3, ADGRG5, ADORA2A, ADPRH, AFG3L2, AGFG2, AGO3,
AHI1, AHNAK2, AKIP1, ALKBH6, ALOX5, AMBP, ANGPT4, ANGPTL3, ANKLE1, ANKRD7, ANXA1, ANXA3, AP3M1, APEH, APLP2, APOBEC3F, APOM, AQP4, ARGLU1, ARHGAP30, ARHGAP32, ARHGAP9, ARHGDIG, ARHGEF2, ARHGEF28,
ARID5A, ARL4C, ARLN, ARMC9, ARMCX1, ARSD, ART1, ASB13, ASB18, ATE1, ATG5, ATP5PB, ATP6AP1, ATP6V1G1, ATP6V1G2, BACH1, BBOX1, BBS10, BBS12, BCL2L10, BDNF, BEAN1, BEND4, BLOC1S4, BLTP1,
BMP4, BMS1, BRSK2, BSN, BUD31, C11orf91, C16orf89, C18orf32, C19orf85, C1D, C1orf216, C1orf35, C1orf74, C2CD4D, C5AR2, C7orf78, C9orf153, CA14, CA5A, CA8, CACNA1B, CACNA1F, CACNA1H, CACNA1I, CACNG3,
CACTIN, CADM2, CADM4, CAGE1, CAMKMT, CAPN11, CAPN6, CASD1, CASS4, CBY3, CCDC102A, CCDC142, CCDC144A, CCDC160, CCDC171, CCDC194, CCDC39, CCDC88B, CCNB2, CCNP, CCR9, CCT6B, CCZ1B, CD40, CDADC1,
CDC42EP1, CDCA7, CDH23, CDH26, CDIPT, CDK20, CDK3, CDK6, CDK7, CDR2, CEBPE, CEP44, CFAP144, CFAP221, CFAP58, CFAP99, CHD1L, CHDH, CHIC1, CHRNB2, CIDEB, CITED2, CLBA1, CLCF1, CLCN1,
CLN5, CLN6, CLNS1A, CMTM6, CNOT10, CNTD1, COL11A2, COL12A1, COL23A1, COL4A2, COL6A3, COMMD3, COPS8, COPZ1, CPA6, CPEB2, CPHXL, CPLANE2, CR2, CREB3, CRELD1, CRIP2, CRNKL1, CRTAC1, CRY2,
CRYZL2P-SEC16B, CSDC2, CSF1, CSGALNACT2, CSRNP1, CST6, CTHRC1, CUTC, CXCL12, CYP2C9, CYSRT1, DAZAP2, DBP, DCBLD1, DCHS1, DCUN1D2, DDX60L, DECR2, DEGS2, DENND10, DEPDC5, DHX58, DIPK2A, DMBT1, DNAAF3,
DNAL1, DOCK2, DOCK8, DOK7, DPH7, DRAXIN, DRC10, DTX1, DUOX1, DUSP12, DUSP7, DYDC1, E2F5, ECRG4, EDEM1, EEF1AKMT3, EFCAB14, EFCAB6, EFNA1, EGFLAM, EGR2, EIF3B, EIF5B, EML5, ENDOU,
EPHA3, ERI1, ERLIN1, ESCO2, ETNK1, ETV2, EVPL, F5, FAM162A, FAM174A, FAM181B, FAM184A, FAM217A, FAM24B, FAM53A, FAM86B2, FARP1, FBXO34, FBXO38, FGF21, FGFRL1, FIBIN, FICD, FKBP9, FLACC1,
FLT4, FNDC11, FOSL2, FOXD1, FOXI3, FOXN4, FPGS, FPGT, FRAT2, FUCA2, GABPB2, GABRB3, GABRG1, GAL3ST1, GAMT, GAREM1, GATA1, GATAD2A, GCLM, GEN1, GFAP, GFI1B, GFRA3, GJB3, GJD3,
GLDN, GLE1, GLG1, GLIPR1L2, GLRB, GNB3, GOLGA6L10, GOLGA8A, GOLIM4, GOLPH3L, GPKOW, GPR20, GPSM3, GREB1L, GRID1, GSTA1, H2BC12, H2BC3, H2BK1, H3C6, HACL1, HAUS7, HCST, HDAC11, HESX1,
HIVEP1, HM13, HMBS, HMSD, HMX2, HOMER2, HPGD, HRH4, HSBP1L1, HSD11B2, HSF2, HSF5, HSH2D, HTATSF1, HTR1A, HTR2B, HYCC1, ICOSLG, IFFO1, IFFO2, IFI16, IFI35, IFNAR2, IFT122, IFT57,
IFT70B, IKZF1, IKZF3, IL17RB, IL20RB, INF2, INKA1, INO80B, INPP1, INSC, IRAK4, IRX2, ITGAM, ITGB4, ITPR2, IWS1, JMJD4, JOSD2, JPH2, JUNB, KCNG2, KCNJ12, KCNJ13, KCNQ5, KCTD6,
KCTD9, KIAA0319, KIF24, KIF2A, KLHL10, KLHL9, KLK1, KNDC1, KREMEN2, KRT222, KRT7, KRTAP5-11, KYNU, LACC1, LCA5, LCA5L, LCT, LDLRAD2, LEAP2, LHCGR, LHFPL1, LHX2, LHX4, LIFR, LMO1,
LRP2BP, LRRC34, LRRC55, MAGEH1, MAGI2, MAGOHB, MAN2A2, MAP2K3, MAPK8IP1, MATN4, MBIP, MET, METTL17, METTL27, MFAP2, MFNG, MFSD1, MGAT3, MGAT4A, MINAR1, MLST8, MMD2, MMP14, MOGAT1, MPC1,
MPP4, MRO, MRPL16, MRPL17, MRPL34, MRPS6, MS4A13, MTMR10, MTX2, MYBL1, MYCBP2, MYEOV, MYH15, MYO1D, NAE1, NAT2, NBEA, NBPF1, NCBP2, NDUFAF6, NECTIN3, NEGR1, NEK7, NFAM1, NFATC4,
NHLH2, NHS, NIP7, NLRP2, NOA1, NODAL, NOMO3, NOXO1, NPAS3, NPHS1, NPIPB12, NPIPB7, NPM2, NPNT, NPTX2, NR1I2, NRIP2, NSUN5, NTMT2, NUDT4B, NXT1, ODAD4, ODF2, OR2A5, OSBPL1A,
OSCP1, OTUD6B, OXCT1, OXT, P2RX3, P2RX5, P2RY13, P3H1, PADI2, PALLD, PAPSS1, PARP4, PARPBP, PBDC1, PBX4, PCBD1, PCDHB15, PCDHGA11, PCDHGA5, PCMT1, PCSK4, PCSK7, PDCL, PDE5A, PDE9A,
PDGFRB, PDLIM2, PDLIM3, PDP1, PEPD, PERP, PGAP2, PHF23, PHF8, PIERCE2, PIH1D1, PIR, PKIA, PLA2G3, PLA2G4A, PLCB1, PLCB2, PLCH2, PLPP2, PLSCR4, PNCK, POC1B-DUSP6, POGZ, POLR3K, PPCS,
PPM1G, PPM1J, PPP1R37, PPP4R4, PRDM6, PRICKLE3, PROB1, PROM2, PRPF31, PRX, PSD3, PSMB1, PTAFR, PTGER4, PTPN3, PUS10, PWWP3B, QTMAN, RAB11FIP1, RAB40B, RAB43, RAB44, RAB9B, RAD52, RAMAC,
RARS2, RASA4B, RASSF2, RASSF6, RBFOX1, RBL1, RBM41, RBMX2, RDH10, RDH5, REXO5, RIBC1, RIN2, RMP64, RNASE1, RND1, RNF144B, RNF222, RNMT, RP2, RPE, RPP25L, RPUSD2, RRAS2, RSAD2,
RTL6, RTN2, RTN4IP1, RUMY2, RWDD2B, RYR1, SACK1E, SARM1, SART3, SCAPER, SCARA3, SCCPDH, SCO1, SCO2, SCTR, SCUBE2, SEC11A, SEC14L1, SEC63, SEPTIN4, SERINC1, SERPINB8, SERTM2, SFRP1, SGF29,
SGK1, SH2D4B, SH3BP5, SHBG, SHC2, SHCBP1, SHISA4, SHKBP1, SIRT2, SKA2, SKAP1, SLC22A4, SLC25A16, SLC26A4, SLC26A8, SLC37A3, SLC38A5, SLC43A3, SLC44A2, SLC45A3, SLC46A1, SLC47A1, SLC47A2, SLC49A4, SLC66A1,
SLC6A16, SLC8B1, SLCO1C1, SLCO4C1, SLFN5, SMARCE1, SMC5, SMG8, SMIM17, SMN2, SMNDC1, SMOC1, SNX13, SNX2, SOWAHC, SOX8, SPATA20, SPATA45, SPEF2, SPINK1, SPTB, SQOR, SRA1, SSBP3, SSBP4,
SSPN, SSR3, SSR4, STAB2, STAT4, STAT5A, STPG4, STRA6, STRN, STX1A, SULT1C4, SUV39H2, SYCP2L, SYNE4, SYT3, SYTL3, TAB3, TADA2B, TAF7L, TAF8, TCEA3, TCF15, TDRD3, TDRKH, TECTA,
TENM3, TFDP1, TFF3, TFR2, THOC7, TIMM10B, TIMP2, TLDC2, TMCC2, TMCC3, TMED6, TMEM126B, TMEM151A, TMEM168, TMEM171, TMEM187, TMEM245, TMEM255A, TMEM255B, TMEM86A, TMPRSS4, TMPRSS6, TNFRSF10A, TNFSF12, TNFSF13,
TNFSF9, TNS1, TNS2, TNS3, TOM1, TOR2A, TP53BP1, TP53BP2, TP53I11, TP63, TPRN, TPX2, TRAPPC6B, TRIB3, TRNP1, TRPC1, TRPC5OS, TRPV2, TSC22D4, TSLIG1, TSNAXIP1, TSPAN10, TSPAN2, TSPAN5, TTC1,
TTC8, TTC9, TTLL8, TTLL9, TTYH3, TUBE1, TUSC1, TXNL4A, UBE2I, UBE2QL1, UBIAD1, UBXN8, UCP1, ULK4, UPK2, UQCRHL, URI1, USP16, USP8, UVSSA, VILL, VPS33B, VSIG10, VSTM2B, VWA2,
WDFY1, WDR12, WDR55, WDR83OS, WDR90, WFDC3, WNK1, WNT3A, WNT5A, XKR3, XKR5, XKR8, YIPF2, ZACN, ZBTB35, ZC2HC1B, ZCCHC24, ZFP64, ZFYVE16, ZGLP1, ZIC4, ZNF148, ZNF157, ZNF182, ZNF225,
ZNF276, ZNF354A, ZNF394, ZNF473, ZNF501, ZNF597, ZNF598, ZNF638, ZNF655, ZNF681, ZNF699, ZNF71, ZNF784, ZNF8, ZNF829, ZNF85, ZNF91, ZNG1B, ZSCAN26, ZSCAN5B

Silenced gene: MDN1
